Gene list: CRCGN010_HEPG2_24H:M11
Species: Homo sapiens
Database: Harmonizome dataset Carcinogenome Chemical Perturbation Carcinogenicity Signatures
Description: ditiocarb-sodium-trihydrate 2.49 um perturbation at 24 h in HEPG2 (Carcinogenome)
Set type: small molecule perturbation
Association: gene-small molecule perturbation associations by differential expression of gene following small molecule perturbation
Measurement: gene expression by L1000 assay

Increased expression (36):
- AMDHD2 (amidohydrolase domain containing 2)
- MAP7 (microtubule associated protein 7)
- UBQLN2 (ubiquilin 2)
- AGL (amylo-alpha-1,6-glucosidase and 4-alpha-glucanotransferase)
- LCN2 (lipocalin 2)
- P4HTM (prolyl 4-hydroxylase, transmembrane)
- HERC6 (HECT and RLD domain containing E3 ubiquitin protein ligase family member 6)
- GPER1 (G protein-coupled estrogen receptor 1)
- INPP4B (inositol polyphosphate-4-phosphatase type II B)
- NUDT9 (nudix hydrolase 9)
- RPP38 (ribonuclease P/MRP subunit p38)
- LPAR2 (lysophosphatidic acid receptor 2)
- HLA-DRA (major histocompatibility complex, class II, DR alpha)
- ADGRE5 (adhesion G protein-coupled receptor E5)
- BIRC2 (baculoviral IAP repeat containing 2)
- CLPX (caseinolytic mitochondrial matrix peptidase chaperone subunit X)
- NFATC4 (nuclear factor of activated T cells 4)
- ANO1 (anoctamin 1)
- MSRA (methionine sulfoxide reductase A)
- CDPF1 (cysteine rich DPF motif domain containing 1)
- MEF2C (myocyte enhancer factor 2C)
- JADE2 (jade family PHD finger 2)
- CXCL2 (C-X-C motif chemokine ligand 2)
- KIF5C (kinesin family member 5C)
- CNPY3 (canopy FGF signaling regulator 3)
- DNAJC15 (DnaJ heat shock protein family (Hsp40) member C15)
- FOXN2 (forkhead box N2)
- HLA-DMA (major histocompatibility complex, class II, DM alpha)
- PRKCQ (protein kinase C theta)
- HNRNPH2 (heterogeneous nuclear ribonucleoprotein H2)
- RPA3 (replication protein A3)
- DYNLT3 (dynein light chain Tctex-type 3)
- HERC5 (HECT and RLD domain containing E3 ubiquitin protein ligase 5)
- CYCS (cytochrome c, somatic)
- SLC2A2 (solute carrier family 2 member 2)
- DIPK1A (divergent protein kinase domain 1A)

Decreased expression (30):
- CCNB2 (cyclin B2)
- TRIB3 (tribbles pseudokinase 3)
- PCNA (proliferating cell nuclear antigen)
- OXA1L (OXA1L mitochondrial inner membrane insertase)
- MAPK13 (mitogen-activated protein kinase 13)
- CDC20 (cell division cycle 20)
- ITFG1 (integrin alpha FG-GAP repeat containing 1)
- C2CD5 (C2 calcium dependent domain containing 5)
- HERPUD1 (homocysteine inducible ER protein with ubiquitin like domain 1)
- MTA1 (metastasis associated 1)
- FGFR4 (fibroblast growth factor receptor 4)
- GNAS (GNAS complex locus)
- PLA2G15 (phospholipase A2 group XV)
- PPOX (protoporphyrinogen oxidase)
- NT5DC2 (5'-nucleotidase domain containing 2)
- RRP12 (ribosomal RNA processing 12 homolog)
- PRPF4 (pre-mRNA splicing tri-snRNP complex factor PRPF4)
- DNAJA3 (DnaJ heat shock protein family (Hsp40) member A3)
- GTPBP8 (GTP binding protein 8)
- IARS2 (isoleucyl-tRNA synthetase 2, mitochondrial)
- ST6GALNAC2 (ST6 N-acetylgalactosaminide alpha-2,6-sialyltransferase 2)
- TM9SF3 (transmembrane 9 superfamily member 3)
- PPP2R5E (protein phosphatase 2 regulatory subunit B'epsilon)
- PKIG (cAMP-dependent protein kinase inhibitor gamma)
- LDHD (lactate dehydrogenase D)
- SGSH (N-sulfoglucosamine sulfohydrolase)
- HAT1 (histone acetyltransferase 1)
- TXNDC9 (thioredoxin domain containing 9)
- NGRN (neugrin, neurite outgrowth associated)
- INTS14 (integrator complex subunit 14)
